Organism: Homo sapiens
Source: Harmonizome dataset Tahoe Therapeutics Tahoe 100M Perturbation Atlas
Set type: drug perturbation
Association: gene-drug perturbation associations by differential expression of gene following drug perturbation
Measurement: gene expression by RNA-seq

Increased expression (100):
LMO7, BACE2, MYO1E, PDE4D, LIMCH1, SVIL, ABHD17C, MGAT5, GPCPD1, SEMA3C, PDE3A, SMURF1, SAMD4A, IGF1R, GRB10, ESYT2, ELL2, ARHGAP21, DSPP, ZSWIM6, MXD1, DSCAM, ATOSA, HIVEP2, HERC4,
SMOC1, MUC16, ITGA2, HSPA8, AKAP13, MTUS1, SLC7A2, RAB11FIP1, CD55, PTPRM, PHLDB2, ITPRID2, PAG1, SLC12A7, ITPR1, MAFK, MCTP2, GULP1, ERC2, FOXO1, NCKAP1, PPARD, HSP90AA1, TOP1, EPS8,
HECTD1, NPTN, MYO6, CEACAM5, AGAP1, MYO5B, SMAD3, TCF7L2, CEACAM6, EFNA1, DUSP16, NCOR2, ARHGAP5, PKM, QSOX1, NR3C1, PSD3, B4GALT5, SUN1, ARHGAP26, SESTD1, GALNT2, SPNS2, BRD9, EFNA5,
RSAD2, DAAM1, NUMB, PUM2, GPRC5A, F3, ABHD3, PRKG1, THRB, PPP2R2C, ZBTB43, PPP1R15A, H1-0, EZR, MAP4K5, CSGALNACT1, RAB27B, ERRFI1, ANXA1, BCL2L11, SWAP70, CHST15, HNRNPM, LARP4B, DNAJA1

Decreased expression (100):
- VIM (vimentin)
- GAPDH (glyceraldehyde-3-phosphate dehydrogenase)
- TXNRD1 (thioredoxin reductase 1)
- STC1 (stanniocalcin 1)
- FN1 (fibronectin 1)
- FTL (ferritin light chain)
- LSAMP (limbic system associated membrane protein)
- ENO1 (enolase 1)
- GPC6 (glypican 6)
- ZBTB20 (zinc finger and BTB domain containing 20)
- TRIO (trio Rho guanine nucleotide exchange factor)
- ASPH (aspartate beta-hydroxylase)
- SPAG9 (sperm associated antigen 9)
- NDRG1 (N-myc downstream regulated 1)
- RTN4 (reticulon 4)
- FTH1 (ferritin heavy chain 1)
- PTMA (prothymosin alpha)
- AK1 (adenylate kinase 1)
- PABPC1 (poly(A) binding protein cytoplasmic 1)
- INHBA (inhibin subunit beta A)
- IGF2BP2 (insulin like growth factor 2 mRNA binding protein 2)
- ADAMTS6 (ADAM metallopeptidase with thrombospondin type 1 motif 6)
- TNPO1 (transportin 1)
- HSPA5 (heat shock protein family A (Hsp70) member 5)
- TMSB10 (thymosin beta 10)
- STRN3 (striatin 3)
- B2M (beta-2-microglobulin)
- KRT17 (keratin 17)
- RBMS3 (RNA binding motif single stranded interacting protein 3)
- AKAP12 (A-kinase anchoring protein 12)
- ZXDC (ZXD family zinc finger C)
- EGR1 (early growth response 1)
- POTEF (POTE ankyrin domain family member F)
- NBAS (NBAS subunit of NRZ tethering complex)
- ZEB1 (zinc finger E-box binding homeobox 1)
- RPL12 (ribosomal protein L12)
- CHD9 (chromodomain helicase DNA binding protein 9)
- USP3 (ubiquitin specific peptidase 3)
- RIGI (RNA sensor RIG-I)
- GLS2 (glutaminase 2)
- ACTG1 (actin gamma 1)
- KLHL24 (kelch like family member 24)
- ADNP (activity dependent neuroprotector homeobox)
- MAP3K20 (mitogen-activated protein kinase kinase kinase 20)
- NLGN1 (neuroligin 1)
- NALF1 (NALCN channel auxiliary factor 1)
- MORF4L2 (mortality factor 4 like 2)
- LDHA (lactate dehydrogenase A)
- PGK1 (phosphoglycerate kinase 1)
- ZKSCAN1 (zinc finger with KRAB and SCAN domains 1)
- BMPR2 (bone morphogenetic protein receptor type 2)
- LDHB (lactate dehydrogenase B)
- LUC7L3 (LUC7 like 3 pre-mRNA splicing factor)
- ATRX (ATRX chromatin remodeler)
- COL6A3 (collagen type VI alpha 3 chain)
- RBPJ (recombination signal binding protein for immunoglobulin kappa J region)
- LOXL2 (lysyl oxidase like 2)
- CDKAL1 (CDKAL1 threonylcarbamoyladenosine tRNA methylthiotransferase)
- SRP54 (signal recognition particle 54)
- ROBO1 (roundabout guidance receptor 1)
- RAI14 (retinoic acid induced 14)
- ARHGEF12 (Rho guanine nucleotide exchange factor 12)
- PTK2 (protein tyrosine kinase 2)
- DCAF7 (DDB1 and CUL4 associated factor 7)
- PLOD2 (procollagen-lysine,2-oxoglutarate 5-dioxygenase 2)
- HP1BP3 (heterochromatin protein 1 binding protein 3)
- FMNL2 (formin like 2)
- VTI1A (vesicle transport through interaction with t-SNAREs 1A)
- CHD1 (chromodomain helicase DNA binding protein 1)
- UAP1 (UDP-N-acetylglucosamine pyrophosphorylase 1)
- SBF2 (SET binding factor 2)
- SSH2 (slingshot protein phosphatase 2)
- FRMD4A (FERM domain containing 4A)
- ITGB1 (integrin subunit beta 1)
- BDP1 (BDP1 general transcription factor IIIB subunit)
- ZFP36L1 (ZFP36 like 1 zinc finger CCCH-type)
- GATAD2B (GATA zinc finger domain containing 2B)
- VPS26A (VPS26 retromer complex component A)
- TTC17 (tetratricopeptide repeat domain 17)
- RPL31 (ribosomal protein L31)
- ARL15 (ARF like GTPase 15)
- ZMYM2 (zinc finger MYM-type containing 2)
- CD44 (CD44 molecule (IN blood group))
- JUN (Jun proto-oncogene, AP-1 transcription factor subunit)
- HS2ST1 (heparan sulfate 2-O-sulfotransferase 1)
- TRIP12 (thyroid hormone receptor interactor 12)
- RAD51B (RAD51 paralog B)
- KPNB1 (karyopherin subunit beta 1)
- CYRIB (CYFIP related Rac1 interactor B)
- WDFY2 (WD repeat and FYVE domain containing 2)
- RPL35A (ribosomal protein L35a)
- S100A10 (S100 calcium binding protein A10)
- PIAS1 (protein inhibitor of activated STAT 1)
- MSN (moesin)
- LTN1 (listerin E3 ubiquitin protein ligase 1)
- AKT3 (AKT serine/threonine kinase 3)
- NAMPT (nicotinamide phosphoribosyltransferase)
- EXT1 (exostosin glycosyltransferase 1)
- HLA-B (major histocompatibility complex, class I, B)
- AKAP9 (A-kinase anchoring protein 9)

Gene set: Anethole trithione_NCI-H2122
Anethole trithione perturbation in NCI-H2122 cell line (Tahoe Therapeutics)
